# LJP006 HCC515 24H-PF-562271-10

Organism: Homo sapiens
Source: Enrichr library LINCS L1000 Chem Pert
Set type: genes differentially expressed after treatment with a drug or compound
Resource: https://clue.io/

Up-regulated or higher (198):
ZNF136, CYP1B1, ADD3, TSC22D3, RNMT, CXCL8, ANGPTL2, ADIRF, WIF1, GPR183, COL14A1, GRIA2, VEGFA, FEM1C, UFM1, IFI27, CD52, SERPINA1, TICAM1, APOB, MPPED2, MT1E, MAFB, SPTLC2, MT1X,
PNMA1, AKAP12, ASAH1, ZNF274, MMP10, EEF1D, PHLDA2, UGCG, ZBTB43, ADRB2, CSRP2, TFPI, CCL19, RPL27A, RIOK3, PLEKHB2, EMP1, ARPP19, CFD, ACKR1, GSTT1, KDM6B, RYBP, CTSB, USP36,
BCL10, SPARCL1, NR4A3, CEACAM6, GPX3, SNN, ZFX, PALLD, HSP90B1, SMARCA4, ALDH5A1, FOLR1, ZNF91, DNAJC15, LOC100507619, JAG1, STK26, TIPARP, EPAS1, GAB2, PDP1, FOS, H2BC9, RAB11FIP1, PRNP,
TSPAN7, MDK, RHOA, RPL38, TENT5A, GAD1, TACSTD2, H4C8, EIF1AY, KRT6A, PELI2, ACKR3, SERTAD2, RCBTB1, MAOA, PI3, ZNF430, BEX1, PHACTR1, WLS, ZBTB10, CSGALNACT2, CDH1, CCL21, EFNB2,
CCL20, LGALS3, EGR1, GLUL, CDC42, RSL1D1, IGFBP7, DSG3, VDAC1, MME, HCAR3, ENPP2, STK39, H1-2, NRIP1, F2RL1, STC2, HBEGF, TF, SNAI2, MAFF, GADD45A, SERPINB1, EPHX1, FASTKD5,
EPB41L3, TUBB2A, CD9, SFN, RAB2A, A2M, NEFH, CD99, DCLK1, ASMTL, DSP, ZBTB18, CXCL13, APPBP2, RPS4Y1, H2BC12L, FUCA1, MCL1, PHLDA1, H2BC21, LYN, HMOX1, NUP58, PLEKHF2, MIR22HG,
SERPINB2, SLC39A4, PIR, CYP4B1, AP3S1, NQO1, CST3, ZNF589, FRS2, CCL18, PCP4, S100A2, H2BC8, NR1D2, CSTA, VWF, CALD1, EGR3, CYP1A1, BCL6, FOSL1, SELENOP, GEM, ATF3, CTNNB1,
SPAG9, TXNIP, CES1, IDS, PDK4, YWHAZ, H2AC6, TRBC1, APLP2, SCML1, FBLN1, DDX3Y, SERPINF1, WASL, PER2, COQ10B, REL, CTBS, LAMP1, KLHL24, ZNF394, FAM169A, SERINC5

Down-regulated or lower (118):
ADAM10, ADGRG6, ALDH1A1, AMIGO2, ARFIP2, ASPM, AURKA, AURKB, B3GNT1, BIRC5, BLMH, BRCA1, BUB1, CA12, CADM1, CCNA2, CCNB2, CD24, CDC20, CDC25B, CDC6, CDCA3, CDK1, CENPA, CENPF,
CEP55, CHST2, CMAHP, COG4, COL3A1, DLGAP5, DNAJA3, DNAJC12, ECT2, EEF1D, ELF5, FANCG, FANCI, FEN1, GALE, GNE, GRB7, GTSE1, HMMR, HPF1, HSPA2, HSPA8, IFI16, IGFBP4, KIF11,
KIF14, KIF20A, KRT18, KRT7, LDHB, LUM, MAD2L1, MAP3K5, MBNL1, MCAM, MCM10, MCM2, MCM3, MCM5, MCM7, MELK, MRPL12, MUC5B, MYB, NEK2, NEK7, NMI, NNMT, NT5E, NUP37,
OXTR, PAPSS2, PBK, PCLAF, PCNA, PLK1, POP4, POP5, POSTN, PPFIBP2, PRC1, PROM1, PSMG1, PSPH, RACGAP1, RARRES1, RFC2, RFC5, RGS2, RNASEH2A, RRM1, RRM2, SERPINE2, SKP2, SLC2A10,
SLC38A2, SMC4, SPDL1, STOML2, SULF1, TBC1D4, TLE4, TMEM97, TNFSF10, TOP2A, TPBG, TPM1, TPM2, TRIL, TYMS, VCAN, YKT6, ZWINT
